MCF7 SRT3025 HCL 100NM 24H
Homo sapiens, Enrichr library Sciplex Drug Perturbation Signatures 2025

Set type: genes differentially expressed after treatment with a drug or compound
Resource: https://jaspar.elixir.no/

Up-regulated or higher (498):
GNPDA1, DNAJB1, EPHA4, VPS45, NUMA1, MYCBP2, BABAM2, UBN1, UBR4, TRERF1, SRPK1, SIK2, FOXN3, ENSA, BICD1, UBXN7, FOCAD, HACD3, LOC102724023, SMURF2, ATP5MC1, SNRPA, DPY19L4, CLU, TIAM1,
DAGLB, CEP15, SEC61A1, CNNM2, DNAAF5, SH3D19, SGCG, DHCR7, EIF3I, GREB1L, LARP1B, SF3A3, FOXRED2, HUWE1, SARS2, RUFY2, SPIDR, TSPAN13, RPAP3, PDZRN3, SLC38A10, SEMA3C, RERE, SCFD1, TAOK3,
RNF169, CLIC4, LGALS3, NOTCH3, MPP2, ARHGEF3, UBP1, PRPF40B, RPS18, CBL, SFMBT2, MAST4, PCNX1, COP1, LDLRAD3, BCAP31, ZHX2, ZFAND3, SLC39A11, ETF1, MAP3K14, WAC, CALCR, HMCN1, ATP13A1,
SYMPK, PPP3CA, PPP6R3, MRPS27, COXFA4, SEPTIN9, WWTR1, IFITM2, TMEM87B, RDH11, CNKSR3, ATP5F1A, NCOA3, INTS4, ATAD2, CUTA, MINDY1, PRRC2B, ATP6V0E1, MED13L, HSCB, APPBP2, GSPT1, EZH2, DARS1,
CD63, FAM168A, LARP4B, LOC112694756, NFATC2, LEMD2, XBP1, MEA1, ANAPC5, CC2D1A, RAB3D, UBXN2A, EIF4B, PPM1H, DLG5, MAGI3, RPS21, USP8, LMNB2, MDM2, TASP1, TRIP4, SNX24, REPS1, OLA1,
UGDH, ENOSF1, RPL14, HECW2, BUD23, EMCN, NCKAP5, NUP155, FLNB, KDM5C, RPL32, NEMP1, LLGL2, FANCA, SEMA4D, TOB2, ARHGAP24, PHPT1, RALGPS2, AVL9, CENPP, NRDC, PUM1, TPM4, ZNF804B,
PHF21A, NCAM2, KLHDC10, NOVA1, RUVBL2, TM7SF2, ADGRV1, SEMA4B, STAM, PIP5K1A, TCTN3, SLC25A42, MTMR4, GFRA1, RPS3, OSBPL8, BCL2L11, CREBBP, COBLL1, NELFA, SLC25A1, FANCD2, UBE2E1, GMDS, MB21D2,
MYL6, COX4I1, PITPNC1, PAN3, NGLY1, FNDC3A, RETREG3, SH3KBP1, ACTN1, SIPA1L1, LMNA, RPLP2, UBE2I, SLC25A2, PUS7, KCMF1, TMEM87A, HLCS, SMG6, GATAD2B, PCNX2, ACBD3, SUCLG2, SLC12A2, NCAPG2,
SGSM2, PTPRE, MSI2, FANCI, TMEM164, PSMB5, CADM1, STX3, TRAP1, CSE1L, SDK1, ZNF124, STK39, EDEM3, AFF4, BCOR, NBEAL1, TUBD1, COG4, MRPS18B, HIVEP3, PPM1D, CDK17, MRPL13, UBE2D3,
SQLE, MLLT6, GNAS, ADGRL1, RPL23A, NVL, KMT2A, ADGRG6, ZHX3, RBL1, MNAT1, ATXN1, HDAC5, LAMP2, SUPT3H, PREX1, ZCCHC7, MACROD2, RPL27A, TP53, NCOR1, RPL37, OSBPL10, OGA, PDLIM5,
CCT2, RAB6A, PTPN3, TMEM223, DPH6, COX8A, RIOK3, SHISA9, TMEM131, ENPEP, WWOX, FLNA, PIK3CA, THAP4, MCC, MARK3, KRT8, SFXN2, LYST, GLE1, RCOR1, SELENOI, TRAPPC12, NECTIN2, MBTD1,
GPHRA, CTBP2, VPS51, FDPS, SLC25A36, TMEM165, SSBP3, SNX10, SLC37A1, FAM222B, CTNNA1, PLD3, EML3, ACTG1, RNF115, NAV3, FBXO11, SSH2, DPEP2, CYB5B, UBC, CNNM4, RPL37A, SLC31A1, DOCK1,
INTS3, SLC2A10, WASL, SUFU, CHCHD2, LSM14A, SERF2, FUS, MACROH2A1, TBC1D22A, DNAH14, ENO1, RBM5, BSG, SUMF2, DAPK3, NOL11, ZNF43, TOB1, GAPDH, SNX29, PALS1, TMEM65, EEF2K, COX6C,
CHD9, PHF20, ARIH2, PRKCI, ST7L, SIPA1L3, ELP2, NBDY, BRIP1, RILPL1, SYAP1, CAPN15, RPS24, RDX, NPDC1, MRTO4, ICA1, SLC25A29, DPP7, BAZ2A, ZMYM2, RAP1B, ZNF292, KANSL1, ANAPC1,
RPS27, TUBB, RHPN2, CBX1, PPP1R7, PPP1R12A, SFTPA2, FCHSD2, TNRC18, SOBP, ZNRF3, WDR45B, SHLD2, WDR33, DICER1, DCAF6, SETBP1, S100A11, RPS11, SFXN1, FKBP4, TPI1, TYK2, CCDC148, DIP2A,
ODF2, PDIA3, AAGAB, THRAP3, ZNF703, ZC3HAV1, CAMK2D, TRIM33, BRCA2, CHEK2, SHANK2, CPT1A, TTC3, PRR14L, ZNF623, XIAP, FANCC, ELOF1, PATJ, TAF1B, AHI1, XPO6, POU2F1, NAALADL2, ABL2,
PCSK6, CHD4, DGAT1, FARSB, KRT18, PKM, SLC4A10, MAPK14, TTC7A, LYPD6B, SP3, CDC42SE1, NUP160, RPS17, POLR1B, ZNF516, POTEF, GANAB, JMJD1C, BASP1, MDN1, KIF18B, CDYL, MFSD11, TXNDC12,
CRYBG1, SLC25A43, CCT5, PDE4D, HNRNPC, ADCY6, KTN1, CORO1B, PRDX2, FBXO31, PHLDB2, RPS29, PPM1G, SPG11, PTPRS, HOMER1, HNRNPR, ZBTB1, SSBP2, DSCAM, CKAP5, LDAF1, DDTL, SLC52A2, DLG1,
TJP1, SH3RF1, HSPB1, RABGAP1L, KIF14, GSN, SRSF4, COX5B, JOSD2, YAP1, CAPNS1, SPPL2A, RUFY1, AXIN1, UIMC1, EZR, CUX1, AUP1, CDH15, DNAJC1, RPL11, TCF7L2, P4HA1, ATG7, RPLP0,
ZNF367, RANBP17, THRB, TMED10, ZNF518A, PPP6C, ESPN, NR6A1, KRCC1, TEX2, ECE1, ACYP2, GART, KRT19, GALNT6, EYA2, TOM1L1, CACNA1D, DENND4C, ATP6V0B, CALR, RPS16, EXOC6

Down-regulated or lower (497):
AARS1, ABAT, ABCA12, ABHD3, ABI2, ABTB2, ACBD6, ACSL3, ADAM17, ADAR, ADCY9, AGR2, AHCTF1, AKAP9, AMIGO2, ANAPC16, ANKFY1, ANKLE2, ANKRD11, ANKRD12, ANKRD17, ANKRD36C, ANKRD50, ANKS1B, ANO10,
ANP32B, AOPEP, APBB2, APOLD1, AREG, ARHGAP35, ARID4A, ARID4B, ARL15, ARPC3, ARTN, ASH1L, ASPM, ATAD2B, ATP11B, ATP2B1, ATP5F1C, ATXN2L, ATXN7, B4GALT1, BAG6, BBX, BCAS4, BCKDHB, BCL7C,
BCLAF1, BDP1, BIRC6, BMP7, BOD1L1, BPTF, BRD10, BRD2, BRD4, BTBD9, BZW2, CACNG4, CBFA2T3, CCDC170, CCNA2, CCND1, CDC50A, CDH18, CDK13, CDR2, CDV3, CELSR2, CENPF, CEP290, CEP78,
CFDP1, CHD8, CHLSN, CLASP2, CLOCK, CLSTN1, CLTC, CNOT10, COG5, COG8, CPSF7, CRABP2, CSDE1, CSNK1G1, CUEDC1, CUL5, CYB561, DCDC2, DCTN4, DDB2, DDX3X, DENND1A, DHTKD1, DHX40, DNASE1L1,
DNMT1, DPP8, DSPP, DST, DTNB, DYM, DYNC1LI2, EIF2AK2, EIF4G2, EIF4G3, EMC8, ENAH, EPB41L5, EPS15, ERBB3, ERBIN, ERC1, ESR1, ESRP1, EVL, EXD3, EXOC6B, EXT1, FAM20B, FARS2,
FBXL17, FBXL18, FBXO21, FBXO33, FGD4, FGF13, FHIT, FKBP3, FNBP4, FOXO3, FRMD5, FTH1, FTL, FUBP1, FUT8, GALNT3, GAN, GAS2L3, GATA3, GDI2, GLCCI1, GNA12, GNB1, GNGT1, GOLGA4,
GPATCH2, GPATCH8, GRB2, GREB1, GRHL2, GSK3B, GTF2I, GULP1, HACD2, HBP1, HDGFL3, HDHD3, HEATR5A, HEATR6, HECTD4, HELZ2, HID1, HILPDA, HIPK2, HMGB1, HNRNPA1, HNRNPA2B1, HNRNPK, HNRNPLL, HS6ST3,
HSP90AA1, HSP90AB1, IBTK, IFI27, IFI6, IFITM3, IGF1R, IGFBP5, IL13RA1, ILF3, INPP4B, INTS2, IRS1, ITGA2, ITGAV, ITGB4, ITM2B, JAK2, JPT2, KAT6B, KCNK1, KCNK5, KCNK6, KDM4A, KDM5B,
KDM6A, KIAA1217, KIAA1671, KIF13A, KIF1B, KMT2E, KMT5B, KNTC1, KPNA6, KYNU, LCORL, LDAH, LDLRAD4, LMBR1, LNPK, LRBA, LRIF1, LRIG1, LRP10, LSG1, MACF1, MACO1, MAGED2, MAL2, MAN1A2,
MAP3K1, MAP3K3, MAP3K4, MAP4, MAP4K3, MAP4K5, MAPK1IP1L, MAPKAPK2, MARCHF1, MARF1, MBD4, MCL1, MCM3AP, MDGA2, MED13, MED29, METTL6, METTL9, MGAT4A, MIDEAS, MIGA2, MLEC, MMS19, MPHOSPH8, MPHOSPH9,
MPP7, MRPS25, MRTFA, MSL2, MTDH, MTPN, MYO6, MYT1, MZT2B, N4BP2, N4BP3, NACC2, NECAB1, NEDD4L, NEDD9, NFAT5, NOS1AP, NOTCH2, NPAS3, NR2F2, NRCAM, NRF1, NRG3, NRIP1, NRP1,
NSD2, NUCKS1, NUP153, OAZ1, ORAI2, P4HB, PABPC1, PACS1, PAFAH1B2, PALLD, PARD6B, PARP14, PARP9, PAWR, PBX1, PBX3, PCBP3, PCDH7, PCYOX1, PDGFA, PDXK, PEAK1, PHACTR4, PHIP, PHLDA3,
PHLPP2, PIK3R1, PLCB1, PLEKHA8, PLEKHG2, PLXDC2, PPM1E, PPM1L, PPP1CA, PRDM4, PRKCSH, PRKDC, PRKRIP1, PRMT2, PRPF6, PRR11, PRRC2C, PRXL2A, PSD3, PSMA4, PSMD2, PSMD5, PTEN, PTPRJ, PTPRK,
PXMP2, QSER1, RAB10, RAB31, RAB5A, RABGAP1, RACK1, RAD9A, RALA, RALGAPA2, RALY, RASA2, RASGRP1, RBPMS, REEP3, REV3L, RHEB, RHOD, RNF168, RNF24, ROCK2, RPL12, RPL18A, RPL3, RPL30,
RPL35A, RPL6, RPL7, RPL7L1, RPRD1A, RPS12, RPS14, RPS6, RPS8, RPSA, RPTOR, RSL1D1, RYK, SACK1B, SAP130, SAPCD2, SASH1, SBNO1, SCAP, SCD, SCRN1, SCUBE2, SEC16A, SENP6, SEPTIN6,
SERINC1, SERINC3, SERPINA3, SET, SETD2, SETD5, SFPQ, SIVA1, SLC23A1, SLC24A3, SLC25A25, SLC25A5, SLC35E1, SLC38A1, SLC38A12, SLC38A9, SLC39A6, SLC44A1, SLC44A2, SLC7A2, SLCO3A1, SLFN5, SLMAP, SMAD2, SMARCC1,
SMARCC2, SMC4, SMCHD1, SMG1, SMYD3, SNRPE, SNX6, SPAG9, SPATA13, SPECC1, SPTLC2, SPTSSB, SREK1, SRGAP2, SRRM2, ST8SIA6, STAG2, STX16, STXBP5, SYNE2, SYNJ2, SYTL2, TAC4, TACC1, TAF7,
TANC2, TASOR2, TATDN1, TBC1D23, TBC1D9, TBCK, TCEAL4, TCERG1, TEAD1, TET2, THOC7, THSD4, TINCR, TLK2, TMBIM6, TMCC1, TMEM150C, TMEM64, TMTC3, TMX4, TNPO3, TOMM20, TOP2B, TOP6BL, TPD52L1,
TPD52L2, TPM3, TPT1, TPX2, TRIP11, TRPS1, TRRAP, TSEN54, TSG101, TUBA1B, UBE2H, UBR2, UBTF, UGGT1, ULK1, UNC13D, USP11, USP32, USP53, USP6NL, USP7, USP9X, UTRN, VANGL1, VASP,
VDAC1, VEZF1, VGLL4, VPS13D, VPS53, WDR83OS, WHRN, WIPI2, WWC1, WWP1, XRCC2, YWHAB, YWHAZ, ZCCHC17, ZDHHC12, ZER1, ZFHX3, ZKSCAN1, ZNF512B, ZNF638, ZNF652, ZXDC
